Organism: Mus musculus
Source: Enrichr library Drug Perturbations from GEO
Set type: genes differentially expressed after treatment with a drug or compound
Resource: http://www.ncbi.nlm.nih.gov/geo/

Up-regulated or higher (262):
Acox3 Qpct Adgrb2 Col4a2 Ramp2 Vim Spp1 Fstl1 9330198N18Rik Acta1 Hspg2 Abi3bp Fam219aos Rnase4 Matn2 B2m Col5a2 Enpp1 Eef1a1 Ppic Tmem237 Abca8a Cd34 Plxnb2 Adamtsl2
Scn1b Mmp2 C1qtnf7 Ace Cd300lg Ctsk Muc15 Klc2 Serpinf1 Anpep Tmem86a Mxra8 C1qb S100a13 Prelp Myh7 Aplnr Col6a1 Mgp Htra4 1700018F24Rik Sfrp2 Actn1 Mdk Prrg3
Rcn3 Serpinb1a Oc90 4930528G23Rik Zfp652 Igfbp5 Gm2090 Col1a2 Csrp2 Ecrg4 Cfh Pcolce Aspn Clip3 Vgll3 Plekhf1 Col6a2 Samd14 C1qtnf3 Tubb2a-ps2 Scara3 Nppa Sparc Cybb S100a11
Akp3 Lrrc17 Ecm1 Itm2a AK129341 Pdlim2 Lgals1 Gxylt2 Gpr3 Svep1 Nckap5l Cpxm1 Igfbp6 H2-T24 C1qa Col14a1 Sprr1a Col8a2 Fbln7 Itgbl1 Pcolce2 Crip1 Col5a1 Slc25a1 Timp2
Hic1 Fbxo32 Tgif1 Polr2a Col11a1 Uchl1 Msc Cst3 C1qc 1700020A23Rik Ssc5d Des Cdh5 Col7a1 Msn Fibin Mrc2 Cxcr4 Vkorc1 Sulf1 Ltbp2 Palm Grid2ip Atp6v1g2 Nrep
Tmem119 Gpx3 Dpt Cbx8 Hacd4 Islr 1810013A23Rik Ighg2b Syt3 H19 B3gnt9 Treml1 Nefh Pdgfrl Gm19277 Srpx AF251705 Tmem213 Bgn Rab5c Tmem126b Igfbp4 Olfml1 Lsp1 Ryr2
LOC100502777 Armcx6 Cks2 Prnp Adgre1 Fn1 Kif20a Sfrp1 Cygb Pycr1 2200002D01Rik Cnn1 Ogn Cd9 Cox4i2 Ahnak2 Lgals3bp AI256396 Cthrc1 Lyz2 Dap Nupr1 Nbl1 4930512M02Rik Unc119
AI413582 Nrtn Gm15972 Pamr1 4930406D14Rik Meox1 Dact1 Ptn Gatm Sprr2a1 H2ac23 Comp Ift74 Col1a1 Gpsm3 Sparcl1 Ptms Srpx2 Gm13075 Mfap5 C3ar1 Muc5ac Loxl2 Mpeg1 Col3a1
Rbp1 Lrp5 Loxl3 Serpinh1 Ndrg4 Nmrk2 Dvl3 Ppp1r3c Slc36a1os Mest Crlf1 Col4a1 Stk32a Ddit4 Tnnt3 Olfml3 Lmx1a Psca Mfap2 Spn-ps Igf1 Arhgap10 Septin5 Naalad2 Aff3
Postn Adamts2 Gm6788 Fxyd6 Myl9 Col15a1 Krt72 Col8a1 Cd248 Ccdc80 Fbn1 Pira1 4930422C21Rik Sertad4 Map2k6 Adcy7 St14 Col18a1 Ebf2 Dsp Eln Slc66a3 Csf1r Cilp Nox4
Lum Klk1b21 Loxl1 Fap Dkk3 Mfap4 Thbs3 Pik3ip1 Dmpk Ifitm10 Tgfb3 Ltbp4

Down-regulated or lower (338):
Mbtps2, Mir22hg, Asb4, Irs2, Nuak1, Pfas, Hsd11b1, Plscr1, Bdnf, Fah, Isg20l2, Pfkfb1, Tmem250, Dglucy, Pde4dip, G0s2, U2af1, Nts, Aldh5a1, Larp4, Hck, Nceh1, 9130004J05Rik, Mt2, Rnd3,
Tab3, Fosl2, Tmem128, Styxl2, Kcnv2, S100a9, Pramel12, Pdk4, Cabcoco1, Prom1, Ccl2, H2bc21, Taf3, Mars2, Rgcc, Scin, Myc, Adamts9, 2310040G07Rik, P2ry2, Slc38a4, AI448984, D5Wsu152e, B230214O09Rik, 2810001G20Rik,
Malt1, Btnl9, Psap, Hal, Per1, Asb5, Rrs1, Azin1, Chac2, Zmym1, Serpine1, As3mt, Egr2, Picalm, Kpna2, Ccl11, Cmtm8, Maff, 2610027H17Rik, Tcaim, Amd1, Ano10, Cpap, Uqcc5, Ier5,
Igfals, AU021025, Ahrr, LOC100504837, Ccn1, Zfyve16, Mrgprh, Zfp653, 2700079J08Rik, Gm13889, Apold1, Tmprss13, S100a8, Uspl1, Rel, Tnfaip6, Calr3, Sdc4, Gm8801, Hspa1l, B330016D10Rik, Resf1, Akap12, Wsb1, H4c3,
C030011L09Rik, Malat1, Wdr3, Ppp1r3b, Mylk4, Cnmd, AI607873, Ccn2, Sema4c, Zfp770, Slc7a1, Tox3, C80998, Glo1, Nppb, Cntn5, Btg2, Usp38, Tlcd5, Homer1, Errfi1, Uap1, Sap30, Thbs1, Pcdhb20,
Ctla2b, 9330112F22Rik, Pdcd11, Slc31a1, Taf1a, Pdpk1, Abra, Ifitm1, Zfp438, Calhm5, Tiparp, Jun, Chd7, Alpk3, Nop58, Pnp2, Gch1, Fem1c, BC034090, Klf6, Map3k1, Igtp, Pirt, Nrn1, Irx5,
Smco1, Arhgap20, Tmx1, Ppp1r15a, Mat2a, Gm3916, Cecr2, Tmem71, Pdlim3, Fpr2, Noazfp, Zfp568, Gadd45g, Kdr, Rab20, Edn1, Ccnl1, Cry1, Poln, Csrnp1, Slc10a6, Plxna2, Nr4a1, Snhg4, Atf3,
Scgb3a1, Gem, Fam120aos, Pprc1, B430007K19RIK, D9Ertd306e, Helz2, Pkdcc, Klhl41, E030016H06Rik, Podxl2, 5033430I15Rik, Ptbp2, Pnp, Snhg14, Birc2, 2810416G20Rik, Cebpd, Srsf3, Socs3, Klf7, Lrrc8a, Gar1, H2-Q7, Hs3st5,
Lamtor2, D530037H12Rik, Gpat3, Cdkn1a, Armh4, Ctps1, Zbtb11, Hspa1a, Dnajb1, Zfp827, Xrcc5, Gm12992, Icam1, Amy1, LOC100504898, Hp, Plscr2, Egr1, Acot1, Ifrd1, Cerk, Bex1, Klhl40, Adamts1, Sirt1,
Spdyaos, Mir17hg, Caap1, Enah, Lrrfip1, Ch25h, Dnajc7, LOC106740, Nup98, C230098O21Rik, Nfil3, Il18r1, Blnk, Svip, Ccdc146, Cldn12, Inpp4b, AW493563, Egr3, Ereg, Ccl7, Mier3, Ccnk, Irgm2, Slc38a2,
Brix1, Klhl2, Tmod4, Tstd2, Hbegf, Rasl11b, Gsta1, Atad3a, Phka1, Dct, Tent5a, Ppm1h, Mapk4, Ces1d, Tmem47, E230013L22Rik, 1110002E22Rik, B930025B16Rik, Xlr4c, 6030422H21Rik, Rdh13, Myot, Plekha8, Fos, Lmcd1,
2310007O11Rik, AI415730, Ptpn4, Zcchc10, Spsb4, AA409587, Irx3, Slc12a5, Rrp15, Usp28, Igf2bp2, Glt28d2, Snord47, Hspa1b, Kcna5, Fbxw7, Slc20a1, Dancr, Hmgn5, Otud1, Prpf19, Ccl12, Tnfrsf12a, Fitm2, Flnc,
Ppwd1, Xirp1, Prmt1, Mlxipl, Ccl6, Cdr2, Fbp2, Ap4e1, Ift81, Phlda1, Arrdc3, Eprn, Arid5a, Rras2, Msl2, Slc22a3, Ilf2, Tlr4, Fem1b, Nfkbiz, Junb, Snrnp40, Gas2l3, 2900054C01Rik, Efemp1,
D830026I12Rik, Ago2, Synpo2l, Rnf115, Pakap, Rasl2-9, Ier2, 5330406M23Rik, Neb, Pwwp3b, Eva1a, Zfp36, 9930031P18Rik

Set: angiotensin II 172198 mouse GSE29145 sample 3216
Study: GSE29145
